Gene set: CPC012 PC3 6H-BRD-K56653679-10.0
Species: Homo sapiens
Database: Enrichr library LINCS L1000 Chem Pert
Set type: genes differentially expressed after treatment with a drug or compound
Resource: https://clue.io/

Up-regulated or higher (56):
- MAP2K2 (mitogen-activated protein kinase kinase 2)
- EDA (ectodysplasin A)
- CD93 (CD93 molecule)
- ERG28 (ergosterol biosynthesis 28 homolog)
- GRWD1 (glutamate rich WD repeat containing 1)
- NBR1 (NBR1 autophagy cargo receptor)
- APOE (apolipoprotein E)
- PTPRJ (protein tyrosine phosphatase receptor type J)
- GABBR2 (gamma-aminobutyric acid type B receptor subunit 2)
- RABL6 (RAB, member RAS oncogene family like 6)
- RNF34 (ring finger protein 34)
- MT1G (metallothionein 1G)
- CCND2 (cyclin D2)
- NCR3 (natural cytotoxicity triggering receptor 3)
- SLC29A1 (solute carrier family 29 member 1 (Augustine blood group))
- ZNF586 (zinc finger protein 586)
- RGS5 (regulator of G protein signaling 5)
- PTK2B (protein tyrosine kinase 2 beta)
- MNAT1 (MNAT1 component of CDK activating kinase)
- HNF4G (hepatocyte nuclear factor 4 gamma)
- CD44 (CD44 molecule (IN blood group))
- AP1S1 (adaptor related protein complex 1 subunit sigma 1)
- CAT (catalase)
- NREP (neuronal regeneration related protein)
- IGHM (immunoglobulin heavy constant mu)
- JMJD7 (jumonji domain containing 7)
- MRPL24 (mitochondrial ribosomal protein L24)
- TMEM97 (transmembrane protein 97)
- TCP10L3 (t-complex 10 like 3 (pseudogene))
- INVS (inversin)
- NR4A2 (nuclear receptor subfamily 4 group A member 2)
- SLC30A10 (solute carrier family 30 member 10)
- ADH5 (alcohol dehydrogenase 5 (class III), chi polypeptide)
- AKAP9 (A-kinase anchoring protein 9)
- DICER1 (dicer 1, ribonuclease III)
- RFX1 (regulatory factor X1)
- COX7C (cytochrome c oxidase subunit 7C)
- HSP90B1 (heat shock protein 90 beta family member 1)
- HEMK1 (HemK methyltransferase 1, mitochondrial release factors N(5)-glutamine)
- BSPRY (B-box and SPRY domain containing)
- EED (embryonic ectoderm development)
- PLSCR2 (phospholipid scramblase 2)
- GOLGB1 (golgin B1)
- MEIS3P1 (Meis homeobox 3 pseudogene 1)
- BCAP29 (B cell receptor associated protein 29)
- C5 (complement C5)
- CADM4 (cell adhesion molecule 4)
- SPINK2 (serine peptidase inhibitor Kazal type 2)
- CHD5 (chromodomain helicase DNA binding protein 5)
- RIMS2 (regulating synaptic membrane exocytosis 2)
- MTMR7 (myotubularin related protein 7)
- POLG2 (DNA polymerase gamma 2, accessory subunit)
- FKBP1A (FKBP prolyl isomerase 1A)
- PTMA (prothymosin alpha)
- FN1 (fibronectin 1)
- FOXC2 (forkhead box C2)

Down-regulated or lower (35):
STK38, CELF2, ATXN10, PSMD2, ACAA2, FOXG1, CREB1, CTSE, AQP1, FERMT2, ARID5B, TMCO1, CTSD, USP6NL, KXD1, AMACR, PPIL2, BHLHE40, ASAP3, SMNDC1, ASIC2, TFEB, AIF1, PPP2R3C, HOXD10,
COPZ1, BICD1, STAT5B, CYP3A43, CDT1, COLGALT2, CDC42EP4, CALM1, CARMIL1, ATP2B1
